A549 COSTUNOLIDE 10UM 24H
Homo sapiens, Enrichr library Sciplex Drug Perturbation Signatures 2025

Set type: genes differentially expressed after treatment with a drug or compound
Resource: https://jaspar.elixir.no/

Up-regulated or higher (500):
MYLK, HSPA5, PPRC1, SPPL2A, UBL4A, SEC16A, BICC1, SNX5, AKR1C1, NCOA3, RORA, RHOA, RPL19, PTGES2, NUCKS1, ASCC3, TRPC4AP, SEPTIN9, DHTKD1, INO80D, DNAJC22, SHMT1, AGPAT3, ZEB1, TLN1,
HEATR1, PKM, DCAF7, CELSR1, NARS2, NOL10, HSP90AA1, RAB6A, PRP4K, MBOAT7, CBX5, HIPK2, UBB, SPTBN1, TUBA1C, MAP2K2, SMC4, AOPEP, IGF2BP3, SEMA3C, XPO1, ASPH, SDC1, CHAF1A, PTOV1,
ZNF280D, TRIM26, ECT2, PSMA7, MPP3, TPX2, PFKP, PPIP5K2, P4HB, COASY, HMGA1, ATP5F1E, TMEM260, PAWR, RYBP, NDUFS1, NSMCE2, METTL15, SLC2A1, HSPA4, DICER1, SSH2, ENO1, KHDRBS1, ZFP64,
ZNF618, URGCP, EIF3I, RPL9, MTPN, HNF1B, RPL27A, CENPF, NPPC, BLM, ZNF217, PMS1, CENPK, OSGIN2, ZFR, ERC2, RABL3, AKR1B1, SH3BGRL, EMC10, TUBB4B, KPNA2, KDELR2, CUEDC1, PKP4,
LARP1, PTDSS2, GINS1, DLGAP3, DIDO1, RAB10, KHSRP, CEBPZ, H2AC6, NIPBL, MBD4, NFIA, CCDC86, ARK2N, DDX52, GPHN, MAP2K5, APRT, NAA50, AURKA, PTGES3, TMEM132A, PIAS1, XRCC2, SYCP2,
UNKL, HELLS, SMARCA4, MYO5A, ZNF43, EZH2, ABCA3, MPRIP, SCD, KANK1, DOCK5, CALM1, HSPA1A, CUL3, KIF21A, SYNJ2BP, TJP1, IGFBP4, CCND1, GLI2, RPS6, CAVIN1, CLNS1A, IDE, RBM47,
DDX50, PLA2G12A, NEBL, SLC4A2, COP1, MGST1, KIF18B, SH3RF1, TEAD1, TOPBP1, SLC9A2, NUP107, CEP152, CBL, ZCCHC8, ATL3, CACNA2D1, KRT8, CAMKK2, ARID1B, PHGDH, ACTN4, CHLSN, TPR, HELZ,
USP9X, TBC1D5, CLPTM1, DHDDS, TIMM23, LBR, ARSD, PRRC2C, SMYD3, PFN1, MRPL19, POLK, SLC38A6, GPX2, RPS3, ADRM1, ANXA1, NUP205, INHBB, KNTC1, CCDC18, FUS, MKI67, MAP7, TMEM184B,
IMMT, CAPRIN1, GLIS3, EIF5AL1, ARHGAP24, BRI3BP, LIMS1, IRF2BP2, MCM5, WDFY1, DPYSL2, UBASH3B, TXNRD1, HNF4G, HACD3, PSEN1, PSMC5, TNFRSF10A, MZT2B, KPNB1, TBL1X, PLP2, TRIP11, MMS22L, NAP1L1,
AFG1L, KIF18A, AGR2, MAP3K2, ABTB3, CLASP1, KMT2A, ARHGDIA, USP3, RPL18, HSD17B11, ANKS1B, SFTPA2, LARP4, WDR36, DTL, NEDD9, QKI, TUBB, PRDX5, SLMAP, CKAP4, SRGAP2, GNAS, PDE4B,
IGHMBP2, MYO10, JAK1, SMURF1, TKT, SPECC1, DNAJA3, JKAMP, IKBIP, SMC5, KCTD20, ANXA5, TTC17, ZNF704, ST3GAL2, MVB12A, PPP2R5E, CENPP, UBR3, EIF4B, TOP2A, DHFR, NONO, MELK, TSC2,
HADHA, RPRD2, ILRUN, TANC2, AFG2A, GAPDH, TPI1, KIAA1549, KIF2A, RABEP1, ZNF592, SERBP1, STT3B, PUM3, LMAN2, WAC, ALCAM, EIF4A1, ALDH3A1, KRT81, SEC23A, MYH9, DOCK10, MAP4K5, CENPE,
PNN, ATP2A2, MAPKAP1, CANX, BAZ1B, AP2B1, EIF3B, H2AZ1, CDKAL1, RBM6, SNRPB, AKR1E2, PLS1, AARS1, NEIL3, YIPF4, PARP1, DTNB, IFNAR1, NRP1, CCAR1, HIF1A, TUBA1B, CAMKMT, BRCA2,
AREG, PTMS, VPS72, TAOK1, YWHAB, KPNA4, MSH6, RSL1D1, ATXN7, PPM1G, NR6A1, NUP54, ZNF106, ZMIZ1, PTPRJ, DIAPH1, PCYOX1, DENND1A, ZSWIM9, SND1, UBTF, AFTPH, EPHB4, HMOX2, CEP128,
HUWE1, FAT1, ASPM, DAPK1, S100A10, GARRE1, ARL4C, NFIB, MED13, SYT1, CKS2, LRP6, KCTD10, WNK1, MZT2A, AHNAK2, AHCTF1, KIAA0930, SETD2, FBH1, BRCA1, TENT2, VPS29, NEDD1, PYGB,
ANKRD52, ACLY, USP22, FBXO17, ZBTB44, ZNF407, TK1, BMPR2, HSPBP1, RPS6KA3, LASP1, SOS2, ADGRG6, UCHL1, MYOF, CARMIL1, CLOCK, GNB1, ABL1, NUP160, MCM4, ELOVL5, MUSK, PRR11, EIF1,
CKAP2L, SAMD1, NQO1, KANSL1, CHN1, AKR1B10, BRIP1, NRCAM, NEO1, ADAM10, LOC112694756, HOMER2, COX6A1, LGR4, ZNF48, ZC3H4, TGFB1, FTL, DMXL1, ICE2, JADE2, DENND4C, CMIP, RAB33B, SLC35F6,
FANCI, ARHGEF3, U2SURP, MACF1, NPAS2, HMGB1, ITCH, NLN, DDX46, PPME1, PDS5B, IPO11, MBNL1, EP400, MTIF2, MAP2K1, PLXNA2, UBE2D3, TNS3, TMPO, UGGT2, SRP54, ASAP1, LATS2, CLIP1,
MDC1, VIM, MAP3K20, CDK6, ATP2B1, ACACA, HECTD1, STK4, ZNF710, EIF4G1, TMCO1, DSG2, GSTP1, PDS5A, SMAD3, ANKRD11, PANK2, COL4A3, RBM15, MTR, BMS1, PBX1, DIAPH3, FADS2, PTGR1,
ARHGAP35, POLR1A, CAND1, RHBDD1, CCNT1, SQLE, ARID1A, ALDH1A1, ATP5F1B, SLIT3, PIGU, TIAL1, SSR2, DR1, BICDL1, LARP4B, ARHGEF11, POLA2, AKR1C3, METTL2A, EXO1, MNAT1, SMG6, NRG2, UBR4

Down-regulated or lower (499):
GDNF, CPEB2, CMC2, METAP2, TM4SF1, UBTD2, CD44, GCNT3, GRAMD1A, ATOSA, ABHD18, MYO9A, CNTNAP3B, TTC28, NECTIN2, SPAG1, SETD5, VPS13D, RPL3, PRKD1, WWOX, BICD1, CEP20, SLC25A2, B4GALT1,
TMTC2, P3H2, KLF13, RNF115, VPS51, NR1D2, COA1, LIMD1, RPL13A, CNOT4, ATXN2, KIAA0319, ABL2, SLC20A1, SCN8A, SFMBT2, ARMC9, YWHAQ, FOXK1, FILIP1, SNRNP200, RPS7, SREBF2, PON2, FOSB,
SLC39A14, AHCYL2, CRIM1, AKT3, PLEKHH2, BASP1, CCDC88A, PICALM, HIP1, TM4SF4, DENND4A, CSAD, GSK3B, LOC102724023, URI1, ZBTB38, LIMK1, PPP1R13B, FEZ2, PDIA6, UBE2L3, MTCH2, SPPL3, RFX3, LIPH,
PRKCSH, EHBP1, R3HDM2, ACACB, GTF2A2, LRRFIP1, SRFBP1, TMBIM6, USP34, PDXDC1, GLG1, TCF25, EML4, ARHGAP12, P3H4, ANKRD17, ITPRIPL2, AHI1, MVP, GCFC2, MAST4, FOXP1, NBEAL1, NTRK3, CXCL5,
ADAR, FCGBP, IMMP2L, PI4KA, TP63, PTP4A1, SUMF1, UBE2H, EDARADD, MYO15B, KIFC3, FOSL2, AAGAB, EXT1, RPL23A, YAF2, USP53, KDM6A, LLGL2, PSMD12, SF3B1, ANXA7, CYP4F3, THSD7A, PLD3,
FBXL20, AIFM2, ANXA4, SHLD1, ERCC1, MTUS1, ACYP2, GNE, SYNE1, FOSL1, CCDC91, SPIRE1, NMT1, ERRFI1, SMAD2, PCDHB16, CTSB, TBC1D14, USP25, MUC5B, NRG1, SNRPD2, FGD6, SNX4, FGB,
BRWD3, LRRFIP2, ITPR2, ELF2, SUCLG2, SUPT16H, RAPH1, LITAF, CACNA1D, PRKDC, PAK4, WWC1, TGIF1, NUFIP2, ARHGEF28, GPCPD1, RPS29, ERC1, DUSP16, PDE10A, CNTNAP3, ACBD3, ZSWIM6, STK24, TGOLN2,
DIP2C, RAB2A, STXBP5, FRMD4A, TAOK3, MKLN1, EFTUD2, TMC5, GOLGA2, ZFHX3, GOLGB1, CPLANE1, IGFBP3, GPRC5A, TMEM165, ARIH1, SPACA6, NDRG1, THOC2, CD81, EEF1D, PDE4D, HSPA8, GINM1, CSGALNACT1,
LPGAT1, SPINT2, GNAQ, PTPN12, PARD3B, USP48, XBP1, SLC7A5, UBP1, RABGAP1L, NR5A2, OPHN1, FSTL4, SQSTM1, RNF216, SLC22A3, CTPS1, PLAUR, TM4SF20, FGL1, CHD6, RPL14, TMED10, BIRC6, TMEM164,
ATXN1, COG5, KCMF1, CHKA, ODF2, LMNA, WWP1, SP3, HECTD4, GFPT1, RPLP0, FKBP14, MIPOL1, NSD3, DIAPH2, AKAP9, PDCD6IP, UBE2D2, METTL16, EPRS1, PLEKHA7, LGALS12, CPEB4, PHF21A, PSD3,
TM9SF4, ARID4B, CSNK2A2, PCED1B, RIOK3, TRIO, RARRES1, ZFAND6, SEZ6L2, TGFBI, CST1, DLG1, RHPN2, FAF1, MLPH, ARFGAP3, DDHD1, LRMDA, SCN9A, GTF2IRD1, RMND5A, ATG10, TRPM7, PEAK1, EVI5,
CST3, BCAS3, GBE1, TRAPPC9, FRAS1, TBK1, KIAA1328, SH3RF2, RPS19, POC1B, GRIN2D, ARHGAP26, CYSTM1, GPD2, OSBPL3, JDP2, NUMB, HSD17B12, STRN, TACC2, SIL1, XXYLT1, FGD4, ELL2, DYM,
TNPO1, CNTN1, RBFOX3, MDM2, ZNF331, RO60, IBTK, EIF3A, RAB1A, IGF1R, DPP9, MCM9, FAM13B, CA12, NAV1, UBR2, PSMF1, GART, WDR44, CYP24A1, TBL1XR1, LGALS3BP, ZNF652, FAM107B, WDPCP,
YWHAE, NLGN4Y, KRT18, ZBTB20, FOXO3, ZFP36L1, SEMA4B, N4BP2L2, RALGAPA2, EFNA5, ZNF609, SPRED1, CLDN2, ROBO1, NIPSNAP1, UNK, THSD4, AKAP13, CLIP2, PPP1R9A, ASH1L, SBF2, HEXA, CSTPP1, KYNU,
MAML3, RPS27, SLC22A23, FTH1, PLCB1, SIPA1L1, PIK3CB, CCNYL1, MCU, LAMB1, ZFP36L2, CTSA, LTBP1, PGM2L1, NBEA, YWHAZ, NFE2L2, TMED8, KLF5, ERGIC3, CMTM8, NCKAP1, APP, RPL11, ACTR2,
CDC42BPA, RAP1B, SRGAP1, LIMCH1, BTG1, RAD51B, SFPQ, NPM1, DOCK1, NFATC3, RPS24, NDUFAF6, CDK13, HKDC1, PER2, HNRNPL, ABCC4, CLU, UCK2, GIGYF2, FAM222B, USP8, DCUN1D4, SETDB1, NFKBIZ,
NINL, UBR1, CREB1, IRS2, C5, LATS1, FN1, PRKCA, NR4A1, DCBLD2, IRF3, GARNL3, ABR, RALY, SERPINE1, ADAM17, LRP10, RIN2, PDE8A, RPL7A, PDIA4, VKORC1, RPS20, ARF4, PPP1R10,
SYAP1, SLC23A1, FMNL2, COLGALT1, WSB1, SNTB2, PTK2, CD63, ABHD3, ESYT2, MICU2, SSR3, MSI2, TNFRSF10B, MUC5AC, KIDINS220, BCL11B, EPAS1, NCOA7, ARFGEF2, DHRS3, SEPTIN6, BRAF, FZR1, RNF43,
TPM4, DHX34, TCF12, CP, TBC1D8, EXOC6, ZNF33A, TMOD3, CEP290, SLTM, OSBPL9, ABCC3, YWHAG, PTPRM, GOLPH3, OTUD5, TNRC6B, XRN2, ATP8B1, TBCE, UBE2E2, TNFSF15, GALK2, CHPT1, BAZ2B,
ATP6V0A1, SERINC3, SUPT20H, RFX7, FHIT, RAB11FIP1, VEZT, SLC38A2, SP100, PTGS2, AEBP2, ATRX, SLC6A4, FGA, ITFG1, EVA1C, CALU, TGFBR2, ADNP, MYO1D, GALM, PSME4, TBC1D23, RNF121
